Organism: Homo sapiens
Source: Enrichr library LINCS L1000 Chem Pert
Set type: genes differentially expressed after treatment with a drug or compound
Resource: https://clue.io/

Up-regulated or higher (172):
ABCB6, ACD, AKR1A1, ALPG, AMDHD2, API5, APMAP, ASPN, ATP6V0A1, BICD2, BRD3OS, C1orf50, CAD, CAST, CCDC30, CCND2, CD163, CDC14B, CDK7, COPS7B, COPS8, COPZ1, CPOX, CROCCP3, CTSE,
CTSL, CWC25, CXCL2, CXCR5, DECR2, DEFB1, DGCR6L, DNM1L, DNMT1, DOCK6, DTNA, ECPAS, EI24, ENPP1, EPHX2, FBXO24, FGFR4, FSD1, FZR1, GCLC, GFUS, GMFB, GOLT1B, GTPBP8, H2BC8,
HAVCR1, HLA-DRA, HMBS, HNRNPR, HTATIP2, IDH3A, IER3, IFNA14, IGHM, IGHMBP2, IL16, IMPDH1, INTS9, IPO7, IQCH, IQSEC3, ITGA4, ITGB1BP1, ITGBL1, ITIH4, ITPR1, JAG2, KCNJ5, KCNK15, KCNQ2,
KDM6A, KIAA0319L, KLF9, KLHL35, KLHL9, KLK2, KLK8, KNG1, LAP3, LGALS8, LGI2, LGR4, LMX1B, MAPKBP1, MARS1, MCTP1, MEAK7, MLEC, MMP2, MOG, MPP3, MPZL1, NCAPD2, NCKAP1, NEUROD6,
NFKBIB, NPM1, NPM3, NPR1, NPR2, NPRL3, NRIP3, NRXN2, NTRK2, OPTN, OR10J1, P2RX1, P2RY13, P2RY2, PCBD1, PCNA, PFDN6, PHKA1, PMS2P1, PNMA2, PRAF2, PRDM10, PRDM16, PRKX, PRPSAP2,
PRR14, PRR16, PTPRF, RBKS, RELB, RIPOR1, RNF19B, RPAIN, RTN3, SFRP1, SLC25A4, SMPD1, SNX11, SOS2, SYT1, SYT11, SYTL2, TADA3, TAF4, TAF6, TAFAZZIN, TAPBPL, TAX1BP1, TBC1D1, TBC1D13,
TBX10, TCP11L1, TIMP3, TJAP1, TM4SF1, TMEM131L, TMEM161A, TMEM230, TMPRSS3, TNFRSF9, TOMM34, UCP3, USP15, VAMP4, WSB1, XK, XPNPEP1, YME1L1, ZFAND5, ZNF10, ZNF33B, ZNF493

Down-regulated or lower (102):
ERBB3, CASP10, PRKACA, AKR1C1, PLXDC1, BRAP, SLC2A6, GPRASP3, DOK4, GOLGB1, PLXNA1, CNTLN, ZNF862, OLFML2B, CD86, SGF29, GH1, KDELR2, FGFR2, TNFRSF4, NTRK2, PTGDR2, YJU2, CCDC40, ZNF91,
BAHD1, CREBBP, BABAM2, EGR4, PGRMC1, ZNF287, NR5A2, ASMT, FKBP8, GABRA4, ZNF83, HLF, ADAMTS7, APOC4, CHMP1B, DLEC1, DHRS7B, GATA3, BCAT1, SSTR3, AMBN, ADD3, EXT2, HFE, CPSF1,
CLPP, EVPL, BEX4, CEMP1, ALDH6A1, HNRNPM, SPX, CENPS, CAP2, C6orf62, ATXN7L1, ATP6V1D, CD47, ABHD5, EIF2D, DNAAF2, GNB5, FAM163A, RRN3, ARHGAP35, NXT1, ELK4, GSK3A, TLE1, F11R,
ATP6V0A2, CSNK1A1, CEBPE, FPGT, AP1M2, GCAT, CLEC16A, ENPP4, DHRS2, ESRRA, AKAP1, CLDN3, AURKA, NFX1, SIKE1, CLDN7, ERG, C1orf159, CALU, QTMAN, DICER1, ARTN, TMEM267, ATP6V1F, ZNF821,
ARHGAP15, TACC2

Gene list: CPC001 HCC515 24H-isoeugenitol-10.0
